# ETAA1

Organism: Homo sapiens
Source: CM4AI KOLF21J CRISPRi Gene Perturbation Atlas, Harmonizome

Up-regulated genes (239):
A3GALT2, ACOT1, ADAMTS2, AKR1B15, ALDOB, ANGPTL5, AQP7, ASB9, ASMT, ATP13A5, ATP8B4, BCL2L15, BRPF3, BSG, C1orf141, C1QTNF9, C20orf202, C4orf50, CACNG3, CALML6, CAPSL, CCL20, CCL4L2, CCN5, CD1D,
CD36, CD53, CD69, CD80, CD8B2, CDH1, CEBPE, CEP295NL, CFD, CFHR5, CIMAP1B, CIMIP2A, CIMIP4, CLCA1, CLDN14, COL19A1, CORO6, COX7B2, CRCP, CTSF, CYP2C19, DAPL1, DCAF8L2, DDC, DMBX1,
DNAAF6, DNAJC5B, DOK2, DPF3, DRC12, DRD2, ECM1, EGR2, ELMO2, ENTPD8, EVPL, FAM135B, FAM167A, FAM81B, FBXL13, FBXL8, FBXO15, FIBIN, FKBP2, FNDC7, FOXC1, FSHR, GARIN4, GATA5, GDF7,
GFRAL, GGT5, GHRH, GJC2, GNLY, GPR26, GPR75, GYPB, GZMM, H2BC15, H3-5, HBA2, HBD, HNF4A, HTR3C, IFI27L2, IL22RA1, INPPL1, INTS8, IRF8, IZUMO4, KCNA7, KCNH7, KCNK15, KCNK9,
KCNMB4, KCNT1, KLHL33, KLRF1, LAMB3, LANCL1, LCN2, LCN9, LCT, LDB3, LGALS4, LGALS7B, LHX2, LMX1A, LOC114841035, LOC124900192, LRRC72, LRRC73, LRRN4CL, MDFIC2, MEP1A, MET, MIOX, MMP15, MPND,
MPP2, MPP4, MRPL2, MS4A18, MS4A4E, MTCL1, MYADML2, MYBPHL, MYOM2, NACA2, NDST4, NEUROG3, NGB, NHLRC1, NKX2-6, NMUR2, NOTCH2NLB, NPAP1, NPSR1, NUTM2F, OFD1, OR2T8, P4HTM, PACRGL, PALMD,
PAQR5, PAX7, PCDHB8, PCDHGC4, PECAM1, PLA1A, PLAAT2, POGK, PON1, POSTN, PPP1R14D, PRDM13, PRDM16, PRICKLE2, PRM1, PRR22, PRSS37, PRUNE2, PSAPL1, PTPN20, RAB1B, RAB27A, RASL10A, RASSF6, REN,
RERGL, RESF1, RHOF, RIBC1, RNF113B, RNF122, RPIA, S100A2, S100G, SCGB1A1, SCNN1G, SCRT1, SERHL2, SETX, SH2D6, SHE, SIGLEC7, SLC22A14, SLC2A5, SLC52A1, SMIM18, SMIM31, SOCS1, SOWAHB, SPACA3,
SPDYE3, SPINK13, SPNS3, SPP2, SSTR3, STMND1, TAL2, TAPBPL, TBC1D21, TBCD, TCF23, TEX19, TEX53, TGFBR1, TGM3, TH, TIGD4, TLDC2, TMEM82, TMEM98, TMIGD3, TMPPE, TNFSF12, TNFSF18, TNIP3,
TREH, TSSK4, TTYH3, UBA7, UBE2U, UPK3B, URAD, USH1G, ZC2HC1B, ZCWPW2, ZFHX3, ZMYND10, ZNF184, ZNF570
